Gene set: CRCGN008_HEPG2_24H:H02
Species: Homo sapiens
Database: Harmonizome dataset Carcinogenome Chemical Perturbation Carcinogenicity Signatures
Description: p-rosaniline.hcl 20.0 um perturbation at 24 h in HEPG2 (Carcinogenome)
Set type: small molecule perturbation
Association: gene-small molecule perturbation associations by differential expression of gene following small molecule perturbation
Measurement: gene expression by L1000 assay

Increased expression (478):
INPP1 CDPF1 TXNRD1 TRIB3 FHL2 LRP10 ZFP36 TIMP2 MYC DDIT4 POLD4 MTHFD2 ARHGEF2 BZW2 FOSL1 STX1A GFPT1 ANO1 IGFBP3 MICALL1 IER3 CAB39 LCN2 CHN1 IL4R
ACOT9 LSR KIFBP VAT1 EIF4EBP1 STAP2 CCDC92 SQSTM1 PTPN12 DSG2 RELB NR1H2 INPP4B EGF SLC35F2 GFOD1 IGF2BP2 CCL2 SMAD3 EGR1 NPDC1 MVP KLHL21 SQOR CHIC2
CASC3 RGS2 MBNL2 LPAR2 TES ARL4C TRIB1 SNAP25 EVL BDH1 AARS1 NANOS3 PPP2R5E PPP2R3C MCUR1 GTPBP2 DNAJB2 PPARD PRAF2 CLPX DDX10 RFC2 TOMM34 NUP58 YARS1
MAP7 RALB E2F2 NPC1 NOTCH1 SOX4 CXCR4 RAB11FIP2 ATF6 MYH9 DYNC1H1 ASCC3 ANKRD10 PXDC1 TERF2IP ABHD4 ATF4 IFRD1 JOSD1 SH3GLB1 TIPARP MACF1 PPARG CDK7 PDGFA
TEAD3 ALAS1 HSPBAP1 PRKCD FBXO7 PMAIP1 CTNNAL1 MAFF GARS1 DRAP1 KAT6A PHKA1 GTF2E2 PLOD3 TP53BP2 SERPINE1 SARS1 CSNK1E RB1CC1 PSMD2 SYNGR3 GRB10 CSRNP2 SNX6 ARAP2
AXIN1 ANKRD12 LOC128125814 MAP7D1 PCDHGA5 PLK3 ZNF410 TICAM1 ARHGAP12 CYCS GDI1 NOP2 IER2 SRC RAB9A CDK17 CSGALNACT2 TSC22D3 KPNA4 MAP3K4 ISG20 EGFR SYNJ2 MOSPD1 EED
HECTD3 TNIP1 VEZT CDC42EP1 HSD3B1 WASHC4 KDM6B KCMF1 SOCS2 HOMER2 H2BC21 MARCHF5 ZSCAN9 SERPINB2 CEBPG CLIP2 KDM5A PLSCR3 SLC35A3 TNIP2 VPS37B SPSB1 TGFB1I1 AGO2 ZZZ3
SYT1 MSN MBNL1 UBR4 ZYX MGLL GADD45A SECISBP2L FPGS DCUN1D4 EPN2 MAEA FOS TRIM13 NMU JADE2 UBXN7 ST18 LIF COL17A1 EIF3D PPP1R15A OLA1 HDAC7 PARP8
MAFG NARS1 TRAPPC14 PRKCQ FASTKD5 YY1AP1 CLIP4 HMGA1 PCK2 ABL1 CHD1 MYLK DYNC1I2 MAP1LC3B SMURF2 IL37 PALM2AKAP2 MTHFD2L CDKN1B ARL8B CEBPZ IGF2R CLIP1 GABPB1 CDC34
DNM1L GLRX ADGRG1 NT5E TPD52L2 HSD17B14 RHOF RRP12 EIF2B2 ZNF586 ITGA5 LTBR CARS1 NFKB1 HMGCL CA6 TET3 FAM193A TSC22D4 PRSS8 KRT7 TNFRSF13B MOG ATG2B SERINC1
ITGB5 ITCH CAMTA2 AK5 RHOG KDM5C OPTN CEBPB IARS1 SLC35E2B GAREM1 JMJD1C MAPK6 ITGA2 RRAGC CTPS1 SEMA3B ANXA11 BASP1 PCDH1 BANP ZNF292 ASNS AXL LAMC2
NRBF2 MMP1 INTS6 KLHL24 C2CD2 BAZ1A HBS1L GOLT1A UBA1 RTN4 PABPC3 DIRAS2 STYXL1 CLOCK PHC2 MYO1D TBC1D15 PRSS3 SUN2 SLC25A16 KRT81 AADAC NCOA3 AHNAK2 DUSP6
UBE2H ABLIM3 ZNF574 SPAG9 FOXJ3 MKNK2 DUSP8 MRPS10 GREM1 RAB3GAP1 SPOCK3 BCAR3 TUBA4A CAB39L FABP2 DLGAP4 WAC MACO1 LSG1 FRYL SUPV3L1 DCP1A CEACAM1 FUT1 EPHA3
ADGRE5 DOHH DNASE2B CARD10 MBTD1 CCDC68 SUPT6H BPHL TMEM184B KCNK7 COQ10B WIPF1 CDK5R1 IMP4 RGCC PLEKHB2 EIF2B5 FILIP1L F2RL1 PPRC1 KLK6 CCNT1 FLNB SMNDC1 CAP1
RIOK3 TJAP1 PSORS1C2 ITGA6 MKLN1 F2R BAZ2B ZNF281 B3GNT3 TMEM144 RAPGEF5 CLCF1 MICAL1 IST1 POGK ASCC1 EHD1 CLK3 RNF24 CFLAR PELI1 NSMAF EVA1B HIVEP2 RAB33A
ATF3 PDZD8 EIF4H NR4A2 IKZF1 MFNG ACAP2 TUG1 NCK2 KLF7 GABARAPL1 AUP1 PHF1 MYO6 EIF6 STAM SMTN RPS6KA1 CLTB SLC35D2 EEIG1 PCGF3 COTL1 KBTBD2 ATP6V1D
IRX4 CCSER2 RPS6KA2 DHRS9 BECN1 VPS11 GPBP1L1 DFFA EFS PTK2 PARP6 RAP1GAP RAB3B RAB8B CLDN4 KRT23 BICRAL ASL LRRC8E PCBP1 PRTN3 FAM168B C2CD2L MTCH1 IL7R
NAP1L2 SS18L1 RIPK1 PERP TAS2R10 AOC1 TM4SF20 PHOSPHO2-KLHL23 MISP SLC3A2 MNAT1 ARVCF MEF2D SPX CPLX3 TRIM8 WDR13 PCNP PHF20L1 TRIP4 KCNE4 CGGBP1 PAIP2B CSRP1 TTLL7
SMPD4 CD72 VPS4A LCE2B PTPRK ALDOB PTX3 NIBAN1 ZNF451 NR1D2 AQP3 NCK1 YME1L1 THSD7A ALDH1A3 TARS1 ZBTB35 RASGRP1 GPR87 ITPRID2 NOP14 MAN2A1 SPSB3 DACH1 CSNK1G3
ZKSCAN2 LIAS PIBF1

Decreased expression (576):
TCTN1, B4GAT1, CD320, ICAM3, FGFR4, POLE2, MYBL2, PGM1, ALDOC, PGAM4, FDFT1, ISOC1, COG7, ZW10, CCNA2, AURKB, HMGCR, PSRC1, TMEM109, CDC20, NT5DC2, MLEC, PARP1, PLK1, HMGCS1,
SUV39H1, MELK, TARBP1, STMN1, SLC2A6, BIRC5, PCNA, PLEKHJ1, TMEM97, DECR1, IARS2, CDK1, FIS1, NLRP2B, AKR7A2, MYCBP, ADI1, CCNB1, NFIL3, LDHD, BLCAP, RPA3, HMGA2, MRPL12, DERA,
PSME2, POLR1A, NUP85, CEBPA, HAT1, RPS4Y1, TSEN2, THAP11, TOP2A, ASF1B, ALDH1A1, PAGR1, TEDC2, GTF2A2, STUB1, UBE2C, AMDHD2, MCM10, ECH1, PCCB, PPIC, PAFAH1B3, LRIG1, HSPA1A, CD58,
NISCH, TRIP13, EPB41L2, CHMP6, SLC37A4, POLR2I, PROS1, SNRNP25, CHEK2, SOAT2, TRAP1, NIPSNAP1, ITGAE, CDC45, DNMT1, HSPB1, SCGB1D1, SLC25A1, MIS18A, CENPM, STIMATE, TSPAN6, HADH, KIF15, PCBD1,
GINS3, SLC25A10, ABCB6, KIF11, IDH1, TIMM8A, MAD2L1, SDF2L1, P4HA2, GINS2, NUCB2, DDB2, TK1, PLCB3, PYCR3, PARN, DSCC1, BCL7C, SCAND1, POP5, FEN1, ZNF274, PRCP, HACD3, DHFR,
CENPX, NUDT6, GMNN, CPSF4, CITED1, PRR7, LAGE3, LMNB1, DTL, DEXI, GAMT, MS4A6A, KDELR2, ERCC6L, MSH6, TFDP1, POLD1, ALG6, RABL6, FANCG, MRPL17, CETN3, MSMO1, TBC1D10C, PKIG,
DDX3Y, GINS1, CSTPP1, UQCR10, LSM5, SHCBP1, RPIA, PALB2, TCTN3, ERBB2, THAP7, ARFIP2, CARHSP1, INCENP, GALK1, SORD, NUDT1, WDR77, FN3KRP, IGFBP2, PGRMC1, MCM3, YKT6, HMGN3, BLOC1S1,
TMEM14A, VRK1, UNC119B, PCYT2, PSMG1, GLT8D1, NME3, KLHDC2, KANSL1, BUB1B, WRAP53, NDUFA7, BCKDK, HMG20B, NCAPG2, UBE3C, COA3, QTRT1, BBS1, CHAD, POLA2, ARHGAP19, CKS1B, RAD51AP1, XRCC3,
CETN2, CCDC106, PARG, MYL6B, VAV3, SLC27A5, KIF22, LSM3, SPDEF, MRTFB, ITGB3BP, KIFC1, GTF2H4, CLN3, POLR2L, CFAP20, XYLT2, BNIP3, UBL5, RMI1, CHAF1A, AMT, PRUNE1, DCTPP1, RBM15B,
EMC9, NENF, SAMM50, IFI30, VKORC1, LIME1, CASP7, DPH2, AAMP, MRPL19, ISOC2, MRPL11, DLGAP5, RAD54L, DHCR7, MCMBP, DUT, NUP107, FZD7, HIRIP3, ACAA1, CDC6, ZDHHC24, INTS3, DTYMK,
NDUFB6, REEP5, SH3D19, DYNLT3, SNRPE, GALNT2, PIK3R4, PDIA4, OCEL1, C5, DAG1, MYF6, RHOA, FIRRM, RFC3, FZD4, OIP5, KHK, SKIC8, CENPS-CORT, SYBU, NEK4, ABHD14A, GATA4, THOP1,
LBR, TMX1, TNNC2, NCAPH, SMCO4, G3BP1, TNNI2, SESN1, CDCA3, HMMR, COQ7, TIMELESS, MYBPH, MRPL16, EXO1, CDK2AP2, NDUFB7, TARBP2, MYL1, ATP8B2, PDIA6, UXT, CASQ2, TSEN34, PSME1,
HMGN2, ZNF83, TTC38, PTTG1, DCLRE1B, SLC1A4, TRAIP, NAGPA, CA5A, PIMREG, ZWINT, EDEM1, B3GNT4, TYROBP, CGREF1, HOXA5, POLE, MSH2, NDUFC1, MYO19, DGCR6L, TMEM106C, CCS, NHP2, MRPS7,
CCDC47, CALML4, SDHC, RPL26L1, PDZD2, ZNF200, VPS45, ERI2, CBR1, WDR3, PECR, ICMT, FTSJ3, KIF14, MCAT, NAGA, TNNI1, CCNE1, HNRNPCL1, GYG2, CEP131, FDXR, COA4, DHCR24, MRNIP,
CRLF1, POLK, CHST10, G6PC3, RCL1, FKBP3, CDT1, NUP93, C2CD5, SLC2A4RG, CRELD2, SMPX, ZMYM3, ASPM, CNPY2, ELP5, IL11RA, RFC5, TM7SF3, PPP1R7, POLR1G, TSNAXIP1, MXD3, GAA, SPIN2B,
S100A9, MYL11, COG4, KCTD12, RRAGB, COX16, CRELD1, DENND2D, ALDH7A1, AVPR1B, UNG, CFI, NELFCD, PSPN, DCK, ATP5MF, KAT8, IDI1, PXMP2, LMF2, SIRT3, MYL2, KDELR1, MAGEH1, PYCARD,
TMCO1, HAUS7, TMED1, ALDH5A1, SLC66A3, LRRC61, SMG6, CCNH, CDK2, FANCC, TCTA, LGALS3BP, CHCHD7, ATP5MC1, RUVBL1, CDK4, TUSC3, NASP, URB2, TNNT3, MAGED1, TRMT5, HSD17B7, TAF15, ACOX2,
RNF40, HSD17B8, PLK4, S100A4, SPHK2, NME4, UBE3B, NEO1, PDIA5, HEMK2, LSM4, AHCY, THEM6, SCD, LMAN2L, SMARCD2, METTL9, CHAF1B, NDUFA1, TMEM161A, RFC4, PEAK1, HLA-DRB4, BLMH, ATP5IF1,
ATP7B, NEIL3, SLC35B1, PIERCE1, MRPL39, PPIH, SERPINF1, TLR5, WDR70, RPN1, SCARB1, KIF18A, GPC4, PPFIA3, KNOP1, PPP4C, GEMIN6, ABCC5, SARS2, NNT, ZSCAN5A, B9D1, CKM, EDA2R, PARM1,
SPDL1, NDN, GUCY2D, PSKH1, GYS1, LYZ, GMCL1, B3GAT3, AKT2, GLYAT, PEX11A, ABI3BP, TIMM9, RAB1B, BST2, IFT52, CDKN3, HACL2, LYSET, DDX51, MRPL35, C1QTNF3, MVK, SNRPD3, EFNA4,
AURKA, NDC1, BGLAP, TERT, MRPS34, SNX17, AUNIP, PSMB9, MFF, MRPL34, AAAS, GTF3C1, COQ3, POLD2, PIAS3, FCN1, SLC30A10, ADGRB2, FUS, SLN, DCHS2, FBXO5, BATF3, UBR7, DYNC2LI1,
HEBP1, EMP2, DNAJC4, EXT2, MYH3, HYDIN, SHQ1, RAB36, KIF4A, CKAP2, IMPA2, HHEX, IFT81, ATP2A1, CDO1, ACTA1, GNAI2, MYH8, E2F1, TPM3, COMMD4, COX5B, IVD, RRM2, SPCS1,
SDHAF1, GPER1, LCMT1, CALCA, GGH, SLC39A7, NSD1, EEF2KMT, UBFD1, MPDU1, CHRNA9, RAD51, PCOLCE2, PDF, TIPIN, HSD17B10, UNC119, RAD51D, ARF5, SNRPA, DNAJC11, FASTKD3, BANF1, UBE2L6, SPC25,
HGH1
